Set: Irak4 Deficiency mouse GSE6789 sample 680
Species: Mus musculus
Database: Enrichr library Gene Perturbations from GEO
Study: GSE6789
Set type: genes differentially expressed after knockdown, knockout, mutation or overexpression of the named gene
Resource: http://www.ncbi.nlm.nih.gov/geo/

Up-regulated or higher (299):
1110059G02Rik, 2610008E11Rik, 9530068E07Rik, 9530086O07Rik, A530017D24Rik, Ackr4, Actg2, Adam23, Adgrl2, Aggf1, Agtr2, AI956758, Akap12, Alcam, Ank, Ankrd1, Ano1, Arglu1, Arl3, Arxes1, Arxes2, Atp5pd, Atp6ap1, Atp6ap2, B2m,
Bach1, Bmp4, Bmper, Bsdc1, Btg1, Cbx6, Ccdc59, Cd81, Cdh11, Cdh2, Cdkn1a, Celf2, Cfh, Chodl, Clk1, Col14a1, Col4a1, Col4a2, Col8a1, Cpe, Cpt1a, Crim1, Cryab, Csnk2b, Csrnp2,
Csrp2, Cst3, Cstb, Ctla2a, Ctnnb1, Ctsl, Ctxn1, Cxcl12, D030029J20Rik, Ddx3y, Dek, Dner, Dpysl3, Dsel, Dynlt1a, Eef1a1, Efemp1, Ehbp1, Eif1, Eif2s3y, Eif3e, Eif4a2, Eln, Eno2, Epha4,
Evi5, Exoc4, Fam120aos, Fas, Fat1, Fbln5, Fbxo11, Flrt2, Fnip2, Foxc1, Foxc2, Foxd1, Foxo3, Foxp2, Fstl1, Fth1, Ftl1, Fus, Fzd1, Gabarap, Gask1b, Get1, Gja3, Glo1, Glul,
Gm10335, Gm10401, Gm10709, Gm14419, GM19586, Gm2897, Gm3373, Gm4076, Gm5526, Gm5805, Gm6402, Gm7536, Gpx1, Gpx3, Gpx8, Gyg1, H2ac19, H2ac25, H2bc4, Hacd3, Hadh, Hcfc1r1, Hexa, Hmgn2-ps1, Hoxa3,
Hoxb3, Hoxb5os, Hoxc4, Hspa8, Htra1, Ifi30, Igdcc4, Igf2bp2, Igfbp2, Igfbp5, Igfbp7, Irs1, Islr, Itga1, Jag1, Kdm5d, Klhl13, Lgals1, Lgr4, LHFP, LOC100503055, LOC100505027, Loxl2, Lratd2, Lrch2,
Lrp1, Lyz1, Macf1, Man2a2, Map3k5, Meis2, Mgat5, Mgp, Mmp2, Pfn2, Mpzl1, Mrfap1, Mxra7, Myh10, Myl9, Myocd, Naca, Nbea, Ndufa13, Nedd9, Nnt, Npc2, Nr2f6, Nrep, Nrk,
Nudt3, Ogn, Parm1, Pawr, Pcdh7, Pdcd4, Pdk4, Pdzrn3, Peak1, Peg3, Perp, Pfdn5, Pgm5, Piezo2, Pip4p2, Pkia, Plod2, Pls3, Plxdc2, Pmaip1, Prdx2, Prss35, Pwwp3b, Pmp22, Qrich1,
Rab31, Rai14, Rai2, Reep3, Rere, Rgs4, Rgs5, Rin2, Rnf145, Rpl10, Rpl11, Rpl13, Rpl13a, Rpl14, Rpl17-ps10, Rpl17-ps9, Rpl18, Rpl19, Rpl21, Rpl23a, Rpl26, Rpl3, Rpl31-ps17, Rpl34, Rpl35,
Rpl35a, Rpl36, Rpl37rt, Rpl38, Rpl4, Rpl6, Rpl7a, Rpl8, Rps12, Rps14, Rps15, Rps17, Rps19, Rps23, Rps25, Rps26, Rps27rt, Rps3a1, Rps8, Rragc, Rspo2, Rspo3, S100a6, Secisbp2l, Selenop,
Selenow, Senp3, Serinc4, Sh3bgrl, Slc25a20, Slc35f5, Slc36a4, Slc38a4, Slit2, Smoc1, Snx18, Sox11, Sppl3, Synpo, Tagln, Tceal9, Tenm3, Tfe3, Tfpi, Tgoln1, Thbs1, Tma7, Tmem176b, Tmsb10, Tmsb4x,
Tnmd, Tpp1, Tram1l1, Trp53inp1, Tshz1, Tspan6, Tubb2b, Ubb-ps, Ubc, Uba52, Uchl1, Uqcrh, Ust, Vdac1, Vim, Yaf2, Ypel2, Ywhae, Zc2hc1a, Zfc3h1, Zfp362, Zfp36l1, Zic1, Zmat3

Down-regulated or lower (301):
Pkm, Hspa9, Mid1ip1, Rapgef2, BC094435, Mff, Arfgef1, Ctxnd1, Rnase4, Srsf1, Plcb3, Loxl1, Igfbp4, Gars1, Il6st, Lox, Glce, Vgll3, GM19420, Thbd, Lamp1, Kctd9, Gas1, Rpn1, Arf6,
Cyb5r1, Elovl5, Rhob, Ell2, Timp1, Lrrfip1, Mmp13, Serpine1, Pgk1, Jdp2, Ptgs2, Atf4, Hmgcs1, Hivep1, Il1rl1, Hoxd9, Col5a2, Errfi1, Hspa1b, Itpripl2, Lbr, Tnfaip2, 2310076G05Rik, Pdpn, Maf,
Gm11847, Amd1, Prkg2, Ccn3, Denr, Abcg2, Ereg, F3, Glis3, Dhrs3, Slc25a5, Asns, Jcad, Gpc4, Srebf2, B4galt1, Adam12, Mat2a, Ccn1, Il1rn, Smim15, Lpar1, Gar1, Actr3, Il11,
Manf, Cyp51, Col6a1, Pla2g4a, Hoxd8, Dclk1, Rplp0, Cdc42ep3, Fads2, LOC100504949, Eif1a, Rnf150, Hoxd13, Ugdh, Nme2, Sap18b, Ddit4, Jun, Dhcr7, Tmem123, Tjp1, Fbn2, Fndc3b, Rrn3, Zbtb18,
Itm2a, Dennd4a, Spcs3, Ccdc80, Rbms1, Adamts4, Actn1, S100a4, Defa31, Eif5a, Timp3, Acat2, Uxs1, Egr2, Lgalsl, Gm19579, Ivns1abp, Isg20l2, Chac1, Abracl, Cnih1, Myadm, Bcl10, Rpl31, Ran,
Prss23, Slc7a5, Aspn, Angptl7, Eif2s3x, Serpinf1, Tnc, Gjb2, Arpc5, Rpl39, Slc41a2, Igf2, Shisa4, Crlf1, Erdr1x, BC005537, LOC100505062, Slc2a1, Hapstr1, Egr1, Msmo1, Lum, Ifrd1, Dhx15, Adm,
Pbdc1, Chsy3, Smim3, Med12l, Vasp, Nars1, Serp1, Coch, Spp1, Sgpp1, Zfp36l2, Has2, Hif1a, Lmo7, Mettl9, Arhgap29, Pycr1, GM3601, Tns3, Insig1, 3930401B19Rik, Clic4, Ptx3, Sash1, Snrnp40, Thbs2,
Gm8203, Dennd2b, Sgms2, F630007L15Rik, Tpm4, Arf4, C1qbp, Scd2, Dse, Gm5643, Gnl3, Colec12, Tvp23b, Rab8b, Sdc4, Gpt2, LOC100503721, Nfe2l1, Tcf4, Ier3, Srsf6, Ldlr, Tnfaip6, Mthfd2, Esyt2,
Gpc1, Abi3bp, Hsp90b1, Sephs2, Ldha, Scd1, E430024C06RIK, Pde8a, Hoxd10, Xist, Col6a3, Klf6, Cav2, Thbs4, 1200015M12Rik, Gpr176, Hnrnph1, Medag, Tmeff1, Fbln2, Cd44, Cxcl14, Lrrc58, Crls1, A130040M12Rik,
Tm9sf2, Rpl22l1, Kdelr1, Prnp, Serpine2, Gja1, Vasn, Efnb1, Grem2, Cav1, Uap1, Frmd6, Col3a1, Cyp20a1, Dkk3, Hsph1, Tnfrsf11b, Hs6st1, Adam9, Pkd2, Snhg12, Adam19, Ccn5, Rrs1, Col5a1,
Idi1, H60a, Cpne1, Ptcd1, Mmp3, Tslp, Calr, Amotl2, Ghitm, Anxa1, Snu13, Gsto1, Tmx1, Psat1, Pgrmc1, Pfn1, Postn, Crabp2, Jade1, Srsf7, Ly6e, Pros1, Ywhag, Cnn3, Ajuba,
Dstn, Atxn1, Ahr, Fat4, GM20309, Acsl4, Sgk1, Mest, Hbegf, Larp1, Rheb, Frmd4a, Col6a2, Mex3b, Noct, Hax1, Chsy1, Neat1, Mcm4, Serpinh1, Hspa5, Fosl2, Gadd45a, Hoxa10, Slc30a4
